# MCF7 MK-0752 10NM 24H

Organism: Homo sapiens
Source: Enrichr library Sciplex Drug Perturbation Signatures 2025
Set type: genes differentially expressed after treatment with a drug or compound
Resource: https://jaspar.elixir.no/

Up-regulated or higher (498):
AAK1, AARS1, ABAT, ABCA12, ABCA3, ABCA5, ABL2, ABTB2, ACTN1, ADIPOR2, ADNP, ADRM1, AFDN, AGBL1, AGR2, AKAP9, AKR1A1, AKT1, ANK3, ANKRD26, ANKRD30BL, AP1B1, AP1M2, AP4E1, APOD,
ARHGAP24, ARHGAP32, ARHGEF3, ARID2, ARMC9, ARRB1, ASH1L, ASTN2, ATP1A4, ATP2A3, ATP6AP1, ATP6V0D1, ATXN7, ATXN7L1, BABAM2, BASP1, BAZ1A, BCAR1, BCAS3, BCKDHB, BICDL2, BIRC6, BLTP2, BLVRB, BMP2K,
BRD4, BRIP1, BTBD9, CA12, CALCR, CALML5, CALR, CAMSAP2, CASK, CBFA2T2, CBR4, CBX1, CCDC12, CCNI, CD2AP, CDC42BPA, CDYL2, CELSR2, CEMIP2, CENPP, CEP170, CFDP1, CHEK2, CHLSN, CKAP4,
CLDN3, CLPTM1, CNKSR3, CNNM2, CNNM4, COL4A5, CPA6, CREBBP, CREBRF, CRTC1, CRYBG1, CSE1L, CTBP2, CTSD, CYB5B, CYRIB, DCAF5, DCBLD2, DCDC2, DDX46, DENND4C, DENND5A, DHCR24, DHX8, DMWD,
DMXL2, DNMBP, DOCK5, DPYD, DYRK1A, ECE1, EEF2, EEFSEC, EIF4G3, ELAPOR1, ELOVL2, ELP2, EP400, EPB41L5, EPHA4, EPHA7, EPN2, EPS15, EPS15L1, ERC1, ESR1, ESYT2, EVL, EXOC4, EXOC6B,
FAF1, FAF2, FAM117B, FAM120AOS, FAM168A, FAM168B, FAM193A, FAM91A1, FBXO11, FDFT1, FDPS, FEZ2, FGF13, FIBP, FLNB, FNBP1, FRYL, FUT8, GAPVD1, GAREM1, GATA3, GFOD1, GLCCI1, GNB5, GNL2,
GNPTAB, GPD2, GREB1, GSK3B, GSTM3, GULP1, H2AC6, HACD3, HACL2, HDLBP, HELZ, HELZ2, HERC1, HERC4, HIVEP3, HM13, HMCN1, HMGXB4, HNRNPU, HNRNPUL1, HSPA4, HUWE1, IER3, IFIT3, IGFBP5,
IGSF3, INSIG1, INTS6, INVS, IQGAP1, IRAK1, JAK2, KDM2A, KDM5C, KIAA0232, KIF21A, KMT2C, KPNA1, KPNB1, KRT18, KRT19, KSR2, KTN1, LAMP2, LARGE1, LDLRAD3, LGALS12, LGALS3BP, LLGL2, LMBR1,
LONRF2, LPP, LRBA, LRCH3, LRMDA, LRRC41, LTBP1, LY6E, MACROD2, MAGT1, MALRD1, MAP3K1, MAP3K3, MAP7, MAPK8, MARVELD3, MBD5, MBNL1, MBTPS1, MCC, MCCC2, MCM8, MCPH1, MDGA2, MECOM,
MED13, MED13L, METTL15, MFSD8, MGST1, MIB1, MICAL3, MKLN1, MLEC, MLLT3, MLPH, MOSMO, MPP2, MPP7, MRTFB, MSI2, MTCH2, MTREX, MUC5B, MYO16, MYO1B, MYO5B, MYOF, MZT2A, NAALADL2,
NARS2, NAT8, NAV1, NCAM2, NCBP2, NDUFB4, NEDD1, NELFB, NFATC2IP, NFE2L1, NFE2L2, NFIB, NHS, NIPBL, NMD3, NOS1AP, NPAS3, NPEPPS, NR3C1, NRAS, NRCAM, NRG3, NSMCE2, NUCB2, NUP210L,
NUSAP1, OSBPL10, OSBPL8, P4HB, PALLD, PALS1, PANK3, PARD3B, PARP14, PATJ, PATZ1, PCNX1, PCYOX1, PGR, PHACTR4, PHC3, PHLDB3, PHTF2, PI4KA, PICALM, PIK3C2A, PIK3R1, PIP5K1A, PLCB1, PLCXD3,
PLIN3, PLXDC2, PLXNA4, PLXNB2, PLXND1, PPFIBP1, PPIB, PPP1R12B, PPP1R13B, PPP4R1, PPP6R3, PRKCA, PRKD2, PRLR, PROC, PRPF8, PRRC2C, PRSS23, PTBP2, PTEN, PTPN21, PTPRK, PYGB, QKI, R3HCC1L,
RABEP1, RABGAP1, RABGAP1L, RAD51B, RALA, RBM6, RC3H1, RCAN2, RDH11, RDX, RERE, RERG, REV3L, RFX7, RGS6, RHOBTB3, RHOC, RIN2, RNF115, RNF213, ROCK1, RPL15, RPL27A, RPL3, RPN2,
RPS15A, RPS20, RPS27, RRBP1, RRM2, RSU1, RXRA, SARS2, SCARB2, SCD, SCMH1, SCRN1, SDK1, SEC22A, SEC63, SECISBP2L, SEMA5A, SENP2, SETD2, SETD5, SFXN2, SGCG, SGMS1, SHANK2, SIMC1,
SIPA1L1, SLC12A2, SLC24A3, SLC25A1, SLC25A29, SLC26A2, SLC37A1, SLC38A1, SLC38A9, SLC39A6, SLC6A6, SLC7A2, SLC9A2, SLC9A7, SMG7, SMYD3, SNRNP200, SNX13, SNX29, SORT1, SPATS2L, SPG7, SPIDR, SPINT2, SPIRE1,
SPNS1, SPTBN1, SPTSSB, SRGAP1, SRRT, SRSF4, SSBP2, SSH1, ST6GALNAC2, STARD10, STARD13, STAT2, STAT3, STAU1, STAU2, STC1, STC2, STK17A, STRN3, SULF2, SUPT3H, SUPT5H, SURF4, SYNGR2, SYT1,
SYT10, SYTL2, TACSTD2, TAF2, TANC2, TAOK1, TAOK3, TBC1D9B, TBL1X, TCERG1, TCF12, TCF25, TEAD1, TENM3, TET2, TET3, TFF3, THSD4, TM7SF3, TMCC1, TMED10, TMED3, TMEM131L, TMEM164, TMEM181,
TMEM64, TMTC3, TNFRSF11B, TNRC18, TOB1, TOM1L2, TPD52L1, TPST1, TRAPPC9, TRIB3, TRIM33, TRIM37, TTC8, TULP3, TUSC3, TXNDC15, UBE2R2, UBE3B, UBR5, UGCG, ULK4, UPF3B, USP15, USP43, VEZT,
VPS37C, VPS39, VPS45, WAC, WASHC4, WDFY3, WDR44, WDR62, WDR73, WIPI1, WWC1, WWC3, YIPF4, ZDHHC17, ZFAND3, ZFYVE9, ZHX3, ZNF33B, ZNF609, ZNF804B, ZNFX1, ZRANB2, ZZEF1

Down-regulated or lower (497):
ABCB8, ABR, ACACA, ACTG1, ACTN4, ACTR2, ACTR3, ADAM10, ADGRV1, AGAP1, AGO3, AKAP10, ANKRD13D, ANXA2, ANXA4, APBB2, APPBP2, APRT, AREG, ARHGAP11B, ARID1A, ARID1B, ARID4A, ARID4B, ARL15,
ARPC2, ARPC4-TTLL3, ASAP1, ATAD2, ATP11C, ATP2A2, ATP5F1E, ATP9A, B4GALT1, BBX, BCAS2, BMP7, BMPR2, BRCA2, BRD8, BRK1, BRWD1, BZW2, C1QTNF6, CA4, CALM2, CAPZA1, CAPZB, CBFA2T3, CCDC125,
CCN5, CCND1, CCT3, CENPE, CEP350, CHD7, CKAP5, CLIC4, CLSTN1, CLTC, CMIP, COX8A, CPT1A, CREB1, CSDE1, CSNK1A1, CSNK2A2, CST3, CSTPP1, CXXC5, DAXX, DCAF7, DDX6, DENR, DFFA,
DHDDS, DHX36, DHX40, DLC1, DNAJC1, DNAJC11, DPH6, DSCAM, DSTN, DTNA, DTNB, DYNC1H1, EAPP, EDF1, EEF1A2, EGR1, EHBP1, EIF1, EIF2AK2, EIF3A, EIF3B, EIF3H, EIF5AL1, EIF5B, ENO1,
EPRS1, ERBB3, ERBIN, ERH, ERP44, ESRP1, ETF1, EXOC5, FAM120A, FBXL17, FBXO28, FLNA, FMN1, FNDC3B, FOXO1, FOXO3, FTSJ3, FZR1, GABPB1, GAPDH, GDI2, GFRA1, GGA2, GLO1, GNA14,
GNAQ, GNB2, GNPDA1, GPATCH8, GPC6, GPHN, GPRC5A, GRB2, GSE1, GSPT1, GTF2I, GTF2IRD1, GUK1, H3-3B, H4C3, HEATR1, HEATR6, HECTD4, HIF1A, HIP1, HIPK1, HNRNPA2B1, HNRNPA3, HNRNPAB, HNRNPC,
HPRT1, HS3ST3A1, HSP90AA1, HSP90AB1, HSPB1, HSPD1, IDH2, IFI27, IFI6, IFT88, IGF1R, INPP4B, IRS1, ITGB4, ITGB6, IWS1, JAK1, JPT1, JUP, KANSL1, KAT6B, KATNBL1, KCNK1, KDM3A, KDM3B,
KDM4C, KDM5B, KDM7A, KIAA1671, KIF13A, KIF23, KIF5B, KRT8, KRT80, LARP1, LATS2, LDLR, LDLRAD4, LIMS1, LITAF, LOC102724023, LRIF1, LRP1B, LRRFIP1, MAGI3, MAN1A1, MAP3K20, MAP3K9, MAP4K4, MAPK1IP1L,
MARCHF6, MARK3, MASTL, MBTD1, MCM4, MDM2, MEA1, MIDEAS, MKI67, MLXIP, MMS19, MRPL13, MRPS18B, MTDH, MTHFD1L, MYADM, MYH9, MYO10, MYO5A, MYO5C, N4BP3, NAA35, NAV2, NBAS, NBEA,
NBEAL1, NBPF19, NCOA3, NDFIP1, NDUFB7, NECTIN2, NEMF, NHP2, NLK, NLN, NPLOC4, NPM1, NRIP1, NSD3, NUBPL, NUCKS1, NUDC, NUDCD1, NUFIP2, NUP210, NVL, ODR4, OGT, OTUD4, PA2G4,
PACS1, PAICS, PAN3, PAPSS2, PARD3, PARD6B, PAWR, PBX1, PBX3, PCBD2, PCNX2, PCSK6, PCYT1A, PDSS2, PDXK, PER2, PFDN4, PFN1, PHB2, PHF14, PHYKPL, PIK3CB, PITPNC1, PJA2, PKM,
PKP4, PMEPA1, POLDIP3, POLR2A, POTEF, POU2F1, PPIA, PPIG, PPM1D, PPM1G, PPP1CA, PPP1R12A, PPP1R15B, PPP1R7, PPP2R5E, PPP3CA, PPP6R2, PRELID1, PRICKLE2, PRKAR1B, PRKCE, PRKCSH, PRKDC, PRPF6, PRR11,
PRRC2B, PSMC5, PSME1, PTBP1, PTGES2, PTGES3, PTK7, PUM1, RAB30, RAB31, RACK1, RAD23B, RANBP17, RBM3, RGS17, RHEB, RHOD, RMND5B, RNF149, RNF19A, RNF24, RNF38, RNF43, ROBO1, RPAP2,
RPL12, RPL13A, RPL18, RPL28, RPL30, RPL32, RPL35, RPL35A, RPL4, RPL7L1, RPL8, RPLP0, RPLP1, RPLP2, RPRD1A, RPRD2, RPS12, RPS14, RPS17, RPS19, RPS2, RPS24, RPS6, RPS6KB1, RPS7,
RPS8, RPTOR, RTN4, RYBP, S100A10, SACK1B, SCAF8, SCARB1, SCUBE2, SEC11A, SEC31A, SEMA3B, SEMA3C, SERINC5, SERPINA3, SETDB1, SF3A3, SF3B1, SF3B3, SFPQ, SH3BGRL, SIL1, SKIL, SLC1A5, SLC25A25,
SLC35E1, SLMAP, SMAD3, SMARCB1, SND1, SNRPD2, SOS1, SOS2, SOX4, SPATA7, SPATS2, SPECC1, SPG11, SPPL2A, SQSTM1, SREBF1, SRGAP2, SRP54, SS18L1, SSR1, STAT1, STK10, STK38, STK38L, STMN1,
STRBP, SUMF1, SUPT16H, SUPT6H, SYAP1, SYNJ2, TAF3, TANC1, TANK, TASOR2, TATDN1, TBL1XR1, TEX2, TFF1, TFRC, THADA, TLK1, TMBIM6, TMED8, TMEM131, TMEM150C, TMEM178B, TMEM243, TMOD3, TMSB10,
TOMM20, TOP1, TOP2B, TPD52, TPI1, TPM1, TPM3, TPM4, TPT1, TRA2A, TRIM26, TRIO, TRPM7, TRRAP, TSC22D1, TTC3, TUBA1B, TUBB, TXN2, UBA52, UBAP2, UBE2D3, UBE2E1, UBE2G1, UBE2G2,
UBE3C, UNC45A, USP37, USP8, UTRN, UVRAG, VAV2, VCL, VDAC2, VGLL4, VMP1, VPS72, VWA8, WASHC5, WDPCP, WDR70, WDR83OS, WEE1, WHRN, WIPF2, WNK1, WSB1, XPO1, XPO5, XPOT,
XRCC5, YTHDC1, YWHAB, YWHAE, YWHAQ, YWHAZ, YY1AP1, ZBTB37, ZC3H18, ZDHHC7, ZFHX3, ZFR, ZKSCAN1, ZMYM2, ZMYND8, ZNF217, ZNF638, ZNF644, ZNF652, ZNF791, ZNF83, ZZZ3
